# IL4R

Organism: Homo sapiens
Source: Harmonizome dataset LINCS L1000 CMAP CRISPR Knockout Consensus Signatures
Set type: gene perturbation
Association: gene-gene associations by differential expression of gene A following perturbation of gene B
Measurement: gene expression by L1000 assay

interleukin 4 receptor. This gene encodes the alpha chain of the interleukin-4 receptor, a type I transmembrane protein that can bind interleukin 4 and interleukin 13 to regulate IgE production. The encoded protein also can bind interleukin 4 to promote differentiation of Th2 cells. A soluble form of the encoded protein can be produced by proteolysis of the membrane-bound protein, and this soluble form can inhibit IL4-mediated cell proliferation and IL5 upregulation by T-cells. Allelic variations in this gene have been associated with atopy, a condition that can manifest itself as allergic rhinitis, sinusitus, asthma, or eczema. Polymorphisms in this gene are also associated with resistance to human immunodeficiency virus type-1 infection. Alternate splicing results in multiple transcript variants. [provided by RefSeq, Apr 2012] (NCBI Entrez Gene Database, 3566)

Increased expression (250):
HOXC6, CDCA4, CXCL14, POLE2, CDKN3, KIF20A, NUSAP1, DLGAP5, ARNT2, GRB7, TIMM9, DEGS1, DCXR, TXNDC9, ZBTB20, ZBTB18, NVL, CGRRF1, ID1, GGH, IDO1, FASN, RCN2, HOXB6, MOXD1,
IGFBP5, PCP4, CALML5, CCNA2, AQP1, VCAM1, RWDD1, BANK1, ASPM, TMX1, ENPP2, RPS5, PXMP2, HOXB2, CD200, SEC23A, CNIH1, CEP15, PCDH9, ANXA5, CYFIP2, CENPF, CALD1, NSL1, FBXO5,
CRELD2, KIF14, SLC3A1, HAL, FSTL1, P4HB, CHN2, CLC, NNMT, CDKN2C, STMN1, ZDHHC6, BPHL, PFDN4, COMMD8, ALDOB, GEMIN2, COMP, GUCY1A1, DMAC2L, CYBRD1, AKR7A3, PTTG1, LBR, NUP85,
FBXO28, MSRA, ALG5, ENO1, ESD, CSF2RB, SDC2, GTSE1, INSIG1, PON2, PTGER3, CCNB2, NMU, FXYD2, GATA2, CNIH4, EEF1E1, TIA1, SNRPG, ACTR10, RBX1, TMPO, NPM3, CPVL, FABP1,
ATF5, RAB4A, FASTKD3, GCH1, RAPSN, HOXB7, DMBT1, HMGB3, SERPINE2, ABCC4, LSM5, YTHDF1, AURKB, INPP5A, ALCAM, PPA2, OIP5, GLB1L2, PPARG, TMEM14B, PCK1, FGL2, SRP9, GATM, BIRC5,
AURKA, ARG1, ZFP36L1, ECI2, ADGRG2, CBX3, KRCC1, GREM1, RBM3, RPA3, GDPD5, PRIM1, DNASE1L3, PBK, UBE2E3, SCD, F5, EGLN3, HMGB1, PLG, CYP4A11, MAP7, MKI67, RPS17, EAF2,
LANCL1, MAD2L1, PRR11, CD8A, CKAP2, SLC2A4RG, RLIG1, MEX3D, HOXB5, NQO2, PGAM1, CENPE, CPOX, PSMA2, KIF11, CDC25C, NDUFB8, COXFA4, TWSG1, GINS1, RSL24D1, FKBP4, RDH11, SRP72, ADH1B,
LORICRIN, PSMA3, COMMD10, ADI1, ENPP1, ECT2, ATP8B1, KHK, SLC37A4, CAMLG, SRSF6, PSME1, ABHD10, SLC17A3, DTYMK, HLTF, PRC1, COPS4, CLEC10A, ELP5, DCK, GBA3, SKP2, AGPAT5, AK4,
TNFSF13B, OLFM1, C7, CLIC2, PLN, TMEM47, NCAPD2, DBF4, KMO, TEX30, NCK1, GUK1, CENPX, SLC33A1, SAC3D1, SPC25, BMI1, FGFR2, UCKL1, FOXM1, CTBP2, HMMR, TM4SF4, DEPDC1, GALNT11,
POLR2L, ATF1, ALDH4A1, ITGB3BP, DUT, LSM3, ARHGAP29, RTRAF, LY6E, ITGAE, HYOU1, RUFY3, LPAR1, NDUFB6, FOLH1B, MTCH2, GINS2, FCER1A, DHCR7, CDC20, SUZ12, PAH, ILF2, PSAT1, F2R

Decreased expression (249):
DHRS2, HSPA1A, S100A8, TM4SF1, S100A9, KRT15, NRCAM, CXCL8, CXCR4, ATF3, STC2, FXYD3, KRT19, TNNT1, LCN2, S100A11, SERPINB2, MAGEA3, KLK11, TCTA, AQP3, AZGP1, GPRC5A, SCPEP1, SLC2A3,
KRT18, CAST, EMP1, MAGEA12, HMOX1, TNFAIP3, GADD45A, PLAUR, GLUL, RAB11FIP1, PPP1R15A, KRT13, MAST4, NRIP1, PLK2, CRABP2, SERPINB1, NAMPT, BMP2, FOSL2, CX3CR1, IL6, SPRR3, ISG20, IL1RN,
AKR1C2, GABRP, CLU, FN1, S100A10, BTG1, RGS4, PEG3, OLFML2A, SIK1, RND3, ABCG2, KRT14, CXCL5, IGF1R, SULT1A1, MVP, BLVRB, CDKN1A, CEBPB, IER5, EXT1, CES1, GSR, PNMA2,
KLF2, MYOF, DLK1, MT1X, FNDC3B, CRYAB, PAPSS2, FOSB, TACSTD2, ZFP36, TNNC1, ALOX5AP, RHOBTB3, MAFB, JUNB, AK1, ADAM10, CD37, GRN, JUP, CORO1A, BTG2, SULT1A2, CD14, SLC67A1,
EFNA1, IFI27, ARHGEF3, UCP2, CYP4B1, NEU1, HOMER1, CD74, C3, MLLT11, PFKFB3, CTSD, LAMB3, TTN, AKR1B10, ZYX, FCGBP, TICAM1, SMAD3, ANXA1, ZC3H12A, CYBA, CLDN7, IGFBP6, IL7R,
KRT23, GATA6, KYNU, AKR1C3, PLD3, AMDHD2, GM2A, TLR4, APOD, AKR1C1, HK2, INHBA, RIN2, MAGEA1, STAT6, SORBS2, TNIP1, PLXND1, CXCL1, CTSB, RTN2, ETHE1, CFD, ABHD4, SAT1,
PTPRK, IL1B, IRS2, RNASET2, COL5A2, ZNF91, EGR1, SGK1, CCL20, IGF2BP3, CD9, CTSL, CHD7, CLCA4, TRIM29, H1-2, GSTZ1, SVIL, INPP4B, VWF, RHBDF1, MYBPC1, SCGB2A2, SQSTM1, STXBP2,
FHL2, GRIA2, HSPB8, LHFPL2, PARP12, S100A12, NOTCH1, NOL3, SPP1, SERPINA1, RABEP2, ACKR3, MAGED2, CMAS, STC1, RALGDS, PERP, CHST1, TNFRSF10B, CAPG, MCL1, MAFF, HBEGF, GSTK1, ALAS1,
TSPO, MYC, CRABP1, TNFSF10, TARBP1, NMRK1, MAP1LC3B, INAVA, EHD3, SLC24A3, PTK2B, CA12, KLF4, ADGRE5, RNPS1, CKM, SMURF1, GLA, MUC5B, IFI16, RRAD, CYB561, PTHLH, TLK2, TUFT1,
KCNJ2, RPS6KA3, C1QB, COBL, GABARAPL1, UBE2L6, IRF6, RRS1, LGALS3BP, UPP1, GBA1LP, CD55, SCGB2A1, GBP2, ARL4C, ITK, C5AR1, IL1A, PTP4A1, CD163, TNFRSF21, RNF128, ME1, TSPAN7

Link: https://ncbi.nlm.nih.gov/gene/3566
